# Demeclocycline_NCI-H2122

Organism: Homo sapiens
Source: Harmonizome dataset Tahoe Therapeutics Tahoe 100M Perturbation Atlas
Set type: drug perturbation
Association: gene-drug perturbation associations by differential expression of gene following drug perturbation
Measurement: gene expression by RNA-seq

Demeclocycline perturbation in NCI-H2122 cell line (Tahoe Therapeutics)

Increased expression (100):
- FN1 (fibronectin 1)
- SLC7A2 (solute carrier family 7 member 2)
- TXNRD1 (thioredoxin reductase 1)
- HERC4 (HECT and RLD domain containing E3 ubiquitin protein ligase 4)
- ERRFI1 (ERBB receptor feedback inhibitor 1)
- HSP90AA1 (heat shock protein 90 alpha family class A member 1)
- HMGA2 (high mobility group AT-hook 2)
- MMAB (metabolism of cobalamin associated B)
- HSP90AB1 (heat shock protein 90 alpha family class B member 1)
- ATP2C2 (ATPase secretory pathway Ca2+ transporting 2)
- CTNNA1 (catenin alpha 1)
- DSCAM (DS cell adhesion molecule)
- BACE2 (beta-secretase 2)
- MAML3 (mastermind like transcriptional coactivator 3)
- LIMCH1 (LIM and calponin homology domains 1)
- DOCK5 (dedicator of cytokinesis 5)
- SNX9 (sorting nexin 9)
- AKAP13 (A-kinase anchoring protein 13)
- VTI1A (vesicle transport through interaction with t-SNAREs 1A)
- UBE2E2 (ubiquitin conjugating enzyme E2 E2)
- CANX (calnexin)
- FNIP1 (folliculin interacting protein 1)
- PM20D1 (peptidase M20 domain containing 1)
- P4HA1 (prolyl 4-hydroxylase subunit alpha 1)
- MAGI2 (membrane associated guanylate kinase, WW and PDZ domain containing 2)
- BTG1 (BTG anti-proliferation factor 1)
- IL6ST (interleukin 6 cytokine family signal transducer)
- SMAD3 (SMAD family member 3)
- RPS6KA3 (ribosomal protein S6 kinase A3)
- TOR1AIP2 (torsin 1A interacting protein 2)
- CCNI (cyclin I)
- PITPNC1 (phosphatidylinositol transfer protein cytoplasmic 1)
- FNDC3A (fibronectin type III domain containing 3A)
- ATXN1 (ataxin 1)
- KYNU (kynureninase)
- ARHGAP42 (Rho GTPase activating protein 42)
- PCMTD1 (protein-L-isoaspartate (D-aspartate) O-methyltransferase domain containing 1)
- ZMYND8 (zinc finger MYND-type containing 8)
- MTUS1 (microtubule associated scaffold protein 1)
- UBR5 (ubiquitin protein ligase E3 component n-recognin 5)
- WAC (WW domain containing adaptor with coiled-coil)
- RERE (arginine-glutamic acid dipeptide repeats)
- ASPH (aspartate beta-hydroxylase)
- PDE3A (phosphodiesterase 3A)
- MMP1 (matrix metallopeptidase 1)
- VPS13B (vacuolar protein sorting 13 homolog B)
- DDX3X (DEAD-box helicase 3 X-linked)
- RNF19A (ring finger protein 19A, RBR E3 ubiquitin protein ligase)
- INHBA (inhibin subunit beta A)
- CERT1 (ceramide transporter 1)
- AGO2 (argonaute RISC catalytic component 2)
- RBM39 (RNA binding motif protein 39)
- NALF1 (NALCN channel auxiliary factor 1)
- SPIDR (scaffold protein involved in DNA repair)
- ASH1L (ASH1 like histone lysine methyltransferase)
- RALGPS2 (Ral GEF with PH domain and SH3 binding motif 2)
- LPP (LIM domain containing preferred translocation partner in lipoma)
- SMURF1 (SMAD specific E3 ubiquitin protein ligase 1)
- LMO7 (LIM domain 7)
- ELOF1 (elongation factor 1)
- PLOD2 (procollagen-lysine,2-oxoglutarate 5-dioxygenase 2)
- ANKRD12 (ankyrin repeat domain 12)
- SH3RF1 (SH3 domain containing ring finger 1)
- NCKAP1 (NCK associated protein 1)
- BZW1 (basic leucine zipper and W2 domains 1)
- DUSP5 (dual specificity phosphatase 5)
- USP9X (ubiquitin specific peptidase 9 X-linked)
- TOP1 (DNA topoisomerase I)
- NPEPPS (aminopeptidase puromycin sensitive)
- FAT1 (FAT atypical cadherin 1)
- MAPK8 (mitogen-activated protein kinase 8)
- TUSC3 (tumor suppressor candidate 3)
- HIVEP2 (HIVEP zinc finger 2)
- JAK1 (Janus kinase 1)
- CLTC (clathrin heavy chain)
- ITGB1 (integrin subunit beta 1)
- STAT1 (signal transducer and activator of transcription 1)
- CALU (calumenin)
- TPD52 (tumor protein D52)
- PPFIBP1 (PPFIB scaffold protein 1)
- PDCD6IP (programmed cell death 6 interacting protein)
- ZFHX3 (zinc finger homeobox 3)
- MYO1E (myosin IE)
- ATRX (ATRX chromatin remodeler)
- EGFR (epidermal growth factor receptor)
- DUSP16 (dual specificity phosphatase 16)
- CNOT2 (CCR4-NOT transcription complex subunit 2)
- TJP1 (tight junction protein 1)
- TNPO1 (transportin 1)
- KMT2A (lysine methyltransferase 2A)
- TBL1XR1 (TBL1X/Y related 1)
- MYO1D (myosin ID)
- MCTP2 (multiple C2 and transmembrane domain containing 2)
- OGA (O-GlcNAcase)
- TNFAIP8 (TNF alpha induced protein 8)
- ANXA2 (annexin A2)
- HNRNPC (heterogeneous nuclear ribonucleoprotein C)
- NCOA3 (nuclear receptor coactivator 3)
- LUC7L3 (LUC7 like 3 pre-mRNA splicing factor)
- KDM5A (lysine demethylase 5A)

Decreased expression (100):
GAPDH, TMSB10, STAT6, PTMA, MUC16, ERO1A, INPP4B, DLG1, RPL15, TPM4, RPS12, TPT1, RPL31, RPS16, RPL37A, S100A9, S100A6, RPLP0, RPL12, RPS20, PELI1, RPS25, CD55, RPL35A, ANKHD1,
ERC2, NDRG1, MAP4K4, SLC38A1, RAB7A, STC1, RPS6, PDE4D, UBC, FTL, PDE10A, IGFBP3, FTH1, HLA-A, POTEF, SRPK2, CEMIP, RPS27A, EIF1, RPL36, COL8A1, SIPA1L3, RPL26, RPLP2, RPS3,
USP34, RBM47, RAB6A, KRT19, NACA, CHD7, RHOA, MACF1, CAMTA1, RPS29, RPL35, MBD5, KRT17, HDAC9, HLA-B, PPDPF, RPTOR, SERPINE1, CARD16, RPS27, SVIL, PRKCSH, EZR, RPS19, RPS8,
RPS24, RPL34, RPS17, SSH2, EEF1G, MYH14, RCOR1, RPS5, MICU1, AKAP9, ATP5F1E, RPL8, RRBP1, KIF5B, GPHN, UBE2B, ANKRD11, SCAF11, KDELR2, CSTB, PARD3, CALD1, ATP8B1, RPS11, IRF2BP2
